# GSE214596,GSE214598 1 V 0 ROSIGLITAZONE MOUSE

Organism: Mus musculus
Source: Enrichr library RummaGEO DrugPerturbations 2025
Set type: genes differentially expressed after treatment with a drug or compound
Resource: https://rummageo.com/

Up-regulated or higher (948):
A4galt, Abca1, Abcc1, Abcg1, Abhd5, Acaa1a, Ackr2, Ackr3, Acox1, Acsbg1, Acsf2, Acsl4, Acvr1b, Adam9, Adamts4, Adamtsl4, Adgrd1, Adipor1, Adipor2, Adora2b, Adra2a, Adss1, Adtrp, Ago2, Agt,
Ahi1, Ahr, Aifm2, Ak4, Akap11, Akr1b1, Alcam, Aldh18a1, Aldh1l2, Aldoa, Aldoc, Alg11, Alg2, Alkbh5, Alpl, Amfr, Anapc16, Angptl2, Ank, Ank3, Ankrd37, Ano2, Anxa2, Aopep, Ap5b1,
Apln, Arel1, Arf1, Arfgap3, Arhgap29, Arhgap44, Arid5a, Arl14epl, Armcx4, Arrb1, Arrdc3, Arrdc4, Asap2, Asf1b, Astn2, Atf3, Atp13a3, Atp1a1, Atp1b3, Atp2a2, Atp2a3, Atp7b, Atp9a, Atrnl1, Avpi1,
B3galt1, B3glct, B4galt1, Baalc, Bag3, Bard1, Baz1a, Bbln, Bcar3, Bcl3, Bcl6, Bfar, Bhlhe40, Bicc1, Bltp3b, Bmal2, Bmp1, Bmper, Bnip3, Bnip3l, Brcc3, Bsg, Btg1, Bub1, Calm1,
Calm2, Calml4, Calr, Calu, Camkk2, Camsap2, Capn9, Cars2, Casd1, Casp6, Cast, Cbx5, Ccdc18, Ccdc50, Ccdc71l, Ccdc85b, Ccer2, Ccl5, Ccn5, Ccna2, Ccne1, Ccne2, Ccng2, Ccp110, Cd14,
Cd164, Cd274, Cd47, Cd53, Cd93, Cda, Cdc42bpa, Cdc42se1, Cdc6, Cdc7, Cdca2, Cdca5, Cdh13, Cdh17, Cdin1, Cdk1, Cdk17, Cdk19, Cdk2, Cdk2ap2, Cdkn1a, Cdkn2d, Cdkn3, Cdon, Cdr2l,
Cebpb, Cebpd, Cela1, Cenpi, Cenpl, Cenpm, Cenpu, Cep295, Cep55, Cerk, Cers4, Cfap410, Chchd10, Chic2, Chmp2a, Chrd, Chst11, Cic, Cimip2c, Clcf1, Clcn2, Clec14a, Clmp, Clptm1, Clptm1l,
Clybl, Cmip, Cmpk1, Cnksr3, Cnot7, Col11a1, Col12a1, Col15a1, Col16a1, Col17a1, Col27a1, Col3a1, Col4a1, Col4a2, Col5a1, Col5a3, Col6a3, Comt, Cope, Copg1, Cox6a2, Cpt1a, Creb3l2, Creld2, Crem,
Crispld2, Crlf1, Csf1r, Csgalnact1, Csnk1a1, Csrnp1, Cstf2, Scp2, Cthrc1, Ctnnd2, Ctps2, Cx3cl1, Cyp26b1, Cyp8b1, Dck, Dcn, Ddi2, Ddit4, Dhfr, Dhx40, Dip2c, Dipk2a, Dixdc1, Dna2, Dnajb14,
Dnajb9, Dnajc3, Dnajc5, Dpep2, Dus1l, Dut, Dysf, E2f2, Echdc2, Eci2, Ecm1, Efemp2, Egfr, Egln1, Egln3, Eif4ebp3, Elf2, Ell, Elmo1, Elmod2, Elovl3, Emilin1, Emilin2, Enah, Enpep,
Enpp1, Epn2, Eppk1, Erc1, Erlin2, Ero1a, Errfi1, Esco2, Etnk1, Etv1, Etv6, Ext1, Extl3, F11r, Fa2h, Fam110c, Fam111a, Fam114a1, Fam114a2, Fam117b, Fam161a, Fam162a, Far1, Fbln2, Fbn1,
Fbxl5, Fcf1, Fdx1, Ffar4, Fga, Fgb, Fgf15, Fgf7, Fgfr1, Fgg, Fgl1, Fhod1, Fkbp8, Flot1, Flot2, Fndc3a, Fndc3b, Fosl1, Fosl2, Fstl1, Furin, Fut8, G2e3, Gabpb2, Galk1,
Galns, Galnt1, Galnt2, Gapdh, Gas2l3, Gbe1, Gch1, Gclm, Gcnt2, Gfpt1, Gfpt2, Ggnbp2, Ggta1, Ginm1, Gja1, Gjb4, Gla, Gldc, Glis1, Glis3, Gmnn, Gmppa, Gmppb, Gnao1, Golga5,
Golph3, Gorab, Got1, Gpalpp1, Gpc1, Gpcpd1, Gpm6b, Gpr153, Gpr35, Gprc5b, Grk5, Gsdme, Gstcd, Gsto1, Gtf2e2, Gtpbp2, Gsr, Gys1, H2ac1, H3-3B, Has2, Haus6, Hax1, Hcar2, Hccs,
Hdac4, Hdac6, Hdlbp, Heg1, Hfe, Hhipl1, Higd1a, Hilpda, Hipk1, Hivep1, Hjurp, Hk1, Hk2, Hmgcll1, Homer1, Hp, Hpf1, Hr, Hsp90b1, Hspa13, Hspa14, Hspa5, Htra3, Hyou1, Ibtk,
Icmt, Ier2, Ier3, Igfbp3, Igfbp4, Il10rb, Il13ra1, Il13ra2, Il1r1, Il1rl1, Il20ra, Il4ra, Impa1, Ino80c, Ints6, Iqgap1, Irak3, Irf2bpl, Irs2, Ism1, Itga7, Itgad, Itgb3, Itpk1, Jade1,
Jade2, Jak2, Jmjd6, Junb, Kansl2, Kcna4, Kcnab2, Kcne4, Kcnma1, Kdelr2, Kdm3a, Kdm4b, Khnyn, KIAA0040, KIAA0408, Klf10, Klhl26, Kmt2e, Kmt5a, Knl1, Kntc1, Krt13, Krt23, Krt36, Krt80,
Ksr1, Lamb1, Lamc1, Lamc2, Larp4b, Lcn2, Ldha, Lgals3, Lgmn, Lhfpl1, Lhfpl2, Limk1, Lims2, Lin9, Lipg, Lmbr1, Lonp1, Loxl3, Lrg1, Lrig2, Lrp1, Lrrc32, Lrrc40, Lrrc59, Lrrc8b,
Lrrk2, Lrrn4cl, Ltb4r1, Ltbp3, Ltbr, Lypd6b, M6pr, Mab21l1, Maff, Magt1, Manf, Map2k1, Map3k14, Map3k8, Gck, Map4k4, Mapk9, Marchf3, Masp1, Mcfd2, Mcm5, Mcub, Mdfic, Me2, Medag,
Mef2d, Meox1, Hgf, Mettl9, Mgarp, Midn, Mif, Mindy1, Mip, Mis12, Mis18bp1, Mlec, Mllt6, Mlph, Atr, Mmgt1, Mmp19, Mgat1, Mogs, Mpc1, Mpp2, Mroh2a, Mtcl1, Mtfr2, Mthfd1l,
Mthfd2, Mtnr1b, Muc1, Muc2, Mus81, Musk, Mxi1, Mybl1, Myd88, Myo7a, Naa40, Nadk2, Nav1, Nav3, Nbas, Ncapd3, Ncapg, Ncapg2, Ncaph2, Ndrg1, Nectin2, Neil3, Nek1, Nek6, Nemp1,
Net1, Nfatc1, Nfatc2ip, Nfatc4, Nfe2l2, Nfil3, Nfkb1, Nfkbia, Nfkbiz, Niban2, Nisch, Nmnat2, Nmnat3, Noct, Nod1, Notch3, Npepps, Nr1h2, Nr4a1, Nr4a2, Nr4a3, Nrg4, Nrm, Nsd2, Nsf,
Nt5c2, Ntn4, Nudt5, Nup210, Nus1, Nusap1, Nxn, Nxt2, Oat, Oga, Olr1, Ormdl3, Osbpl9, Osmr, Ostf1, P4ha1, P4ha2, P4hb, Pabir2, Pafah1b3, Paip2, Pakap, Pals2, Pappa, Papss2,
Parp8, Pbk, Pcbp3, Pcgf5, Pcna, Pcsk5, Pde10a, Pde1a, Pde4b, Pde4d, Pdgfra, Pdia6, Pdik1l, Pdk1, Pdpn, Pdxk, Peds1, Pfkl, Pfkp, Pgam1, Pgk1, Pgm1, Pgp, Pgpep1, Pgs1, Phyh,
Piga, Pigq, Pigu, Pim1, Pim3, Pimreg, Pip5k1b, Pitpnc1, Pitpnm1, Pkdcc, Pkig, Pkm, Pkn3, Pla1a, Pla2g12a, Plau, Plcb1, Pld1, Plek, Plekha2, Plekha3, Plin2, Plod1, Plod2, Plod3,
Plp2, Plpp5, Pmepa1, Pmpca, Pnrc1, Pofut2, Pold4, Pole4, Rbp4, Pou6f1, Ppa1, Ppme1, Ppp1cb, Ppp1r15a, Ppp2ca, Ppp2r5c, Prc1, Prdx5, Prelid2, Prg4, Prkd1, Pros1, Prpf18, Prrc1, Prss22,
Prune1, Psd3, Psen2, Psmb4, Ptch1, Ptger1, Ptges, Ptgfr, Ptgs1, Ptpn1, Ptpn2, Ptpn22, Ptpn3, Ptprf, Ptprj, Ptx3, Pmp22, Pygl, R3hdm1, Rars2, Rassf1, Rb1, Rbbp8, Rbl1, Rbms2,
Rcan1, Rcor2, Rdh10, Rdh12, Relb, Reln, Rer1, Rfc2, Rfc3, Rftn1, Rgs2, Rhpn2, Riok3, Ripk3, Rlf, Rnase4, Rnf128, Rnf144a, Rnf145, Rnf149, Rnf19b, Rnf217, Rnf38, Rngtt, Rora,
Rpn1, Rps27a, Rps6ka5, Rrm2, Rsbn1, Rtn3, Runx1, S1pr1, Sack1a, Sash1, Sav1, Sbno2, Sbsn, Scara5, Scarb2, Sdc1, Sdc3, Sdc4, Sdcbp, Sdf2l1, Sec13, Sec22b, Sec24d, Sec63, Seh1l,
Sema3c, Sema3g, Sema4a, Sema6b, Sema6d, Sema7a, Senp2, Sestd1, Setx, Sf3b1, Sgk1, Spp1, Sgtb, Sh3glb1, Shc2, Sigirr, Sik1, Sipa1l1, Skap2, Skil, Slbp, Slc10a6, Slc10a7, Slc16a1, Slc16a3,
Slc22a14, Slc22a15, Gda, Slc25a28, Slc25a34, Slc25a51, Slc2a1, Slc30a5, Slc30a9, Slc35a3, Slc35b1, Slc35f6, Slc37a2, Slc38a10, Slc39a14, Slc40a1, Slc41a1, Slc41a2, Slc44a1, Slc4a4, Slc67a2, Slc6a17, Slc7a6, Slco2a1, Smim3,
Snai1, Snapc1, Snx27, Snx7, Socs3, Sod2, Sod3, Xdh, Spc25, Spef1, Sphk1, Spidr, Spire1, Spon2, Spop, Spred1, Sprr1b, Sptlc2, Sptlc3, Sra1, Srprb, Srxn1, Ssr1, Ssr4, St3gal1,
Stac2, Stambpl1, Stat3, Steap4, Sting1, Stk24, Stk38, Stk38l, Stn1, Stom, Stt3a, Suco, Sun1, Surf4, Susd6, Suz12, Synj2, Syt17, Tacc1, Taf1, Tafa5, Tapt1, Tasor, Tbc1d8b, Tbl1xr1,
Tbl2, Tcf19, Tcf25, Tedc1, Tgfbi, Tgfbr1, Tgfbr3, Thbd, Timp1, Tinf2, Tiparp, Tjp2, Tk1, Tlcd3b, Tle6, Tlr4, Tlr9, Tmco4, Tmco6, Tmed2, Tmed3, Tmed5, Tmem120a, Tmem167, Tmem179b,
Tmem248, Tmem39a, Tmem45a, Tmem63a, Tmpo, Tmtc4, Tmx4, Tnfaip2, Tnfaip6, Tnfrsf1a, Tnfrsf9, Tnfsf11, Tnxb, Top2a, Topbp1, Tpi1, Tpm4, Traf3ip2, Tram1, Trarg1, Trib1, Trim47, Triobp, Trip11, Trp53inp2,
Trpm8, Trps1, Tsc22d1, Tshz1, Tshz3, Ttc39b, Ttc39c, Ttc9c, Ttpal, Tuba1c, Tubb4b, Tubb6, Tubg1, Twf1, Tyms, Uaca, Uap1, Uba5, Ubald2, Ube2g2, Ube2o, Ubr5, Uck2, Ucp1, Ucp2,
Ufsp2, Ugdh, Ugp2, Uhmk1, Uhrf1, Uhrf2, Unc13a, Uso1, Usp13, Usp37, Usp49, Vamp2, Vapa, Vav3, Vcan, Vdr, Vegfa, Vhl, Wapl, Wdr76, Wdr90, Wnt3a, Wsb1, Xbp1, Xiap,
Xpnpep2, Xpo1, Rad51, Xrcc2, Xrcc4, Xylt1, Yipf5, Yipf6, Ywhaz, Zbed4, Zbtb35, Zbtb38, Zc3h12a, Zc3h12d, Zc3h7a, Zcchc24, Zdhhc9, Zeb1, Zgrf1, Zmiz1, ZNF292, Zswim6

Down-regulated or lower (1072):
Aacs, Abca2, Abca9, Abcb10, Abcg2, Abhd14b, Abhd4, Abl2, Abtb3, Acacb, Acap3, Ace, Acly, Aco1, Acot13, Acox3, Acss3, Acta1, Acta2, Actr3, Actr3b, Adam22, Adamts12, Adamts1, Adamts5, Adcyap1r1,
Adgrg2, Adgrg6, Adgrl1, ADH1C, Adi1, Adig, Adipoq, Adra1d, Adrb2, Adrb3, Adss2, Aen, Afap1, Afdn, Aff3, Agap1, Agfg2, Ahcyl2, Ahnak, Ahnak2, Aida, Ajuba, Ak5, Akap1, Akap12,
Akt1, Aldh4a1, Aldh6a1, Als2, Amdhd2, Amer1, Amot, Amotl1, Amotl2, Anapc1, Angpt4, Ank1, Ankrd1, Ankrd13b, Ankrd27, Ankrd29, Ankrd46, Ankrd50, Ankrd52, Anpep, Anxa1, Anxa3, Aoc3, Ap3d1, Apba1,
Apcdd1, Aplp2, Apoc3, Appl2, Aprt, Aqp7, Arhgap10, Arhgap21, Arhgap22, Arhgap23, Arhgap28, Arhgap31, Arhgap35, Arhgef10, Arhgef17, Arhgef9, Armc6, Armcx2, Arnt2, Arsb, Arsj, Asah1, Asap1, Asb6, Asgr2, Asl,
Aspa, Asrgl1, Ass1, Atic, Atl2, Atosa, Atp6v0a1, Atp6v0b, Atp6v0d1, Atp6v1b2, Atp6v1h, Atxn10, Atxn7l3b, Axl, Bahd1, Basp1, Bcas3, Bcl2, Bcl2l1, Bend3, Bgn, Blcap, Bmf, Bptf, C1qtnf1,
Ca2, Ca5b, Cachd1, Cacna1a, Cacul1, Cad, Cadm1, Calcoco1, Camk1d, Camk2b, Camk2d, Cap2, Capn1, Capn6, Carm1, Ca3, Cav1, Cbx6, Cc2d1b, Ccdc152, Ccdc22, Ccdc3, Ccdc80, Ccdc93, Ccdc9b,
Ccn1, Ccn2, Ccn3, Ccn4, Ccnd1, Cd248, Cd300lb, Cdc34, Cdc40, Cdc42ep1, Cdc42ep3, Cdcp2, Cdh11, Cdh2, Cdip1, Cdk14, Cdk18, Cdk4, Cdk6, Cdkn2b, Cdo1, Cds2, Celf1, Celf2, Cfap100,
Chdh, Chmp4c, Chst13, Chst15, Cilk1, Cited2, Clcn5, Clcn6, Clcn7, Cmtm7, Cnksr3, Cnn1, Cnn2, Cnn3, Cnot12, Cog4, Col1a2, Col4a5, Col4a6, Colec12, Comtd1, Coq5, Coro1c, Cox7a2l, Cpeb3,
Cped1, Cplx2, Cpne2, Cracd, Crebbp, Crebrf, Crim1, Cryab, Csad, Csf1, Ctnnb1, Ctns, Ctr9, Ctsa, Ctsd, Cubn, Cuedc1, Cxcl12, Cyb561a3, Cyb5a, Cygb, Cyp19a1, Cyp27a1, Cyp51, Cys1,
Dcaf1, Dcaf4, Dchs2, Dctd, Ddah2, Ddr1, Ddx21, Ddx31, Degs1, Dennd2b, Dennd4a, Deptor, Desi2, Dgcr2, Dgkd, Dglucy, Dhcr24, Dhcr7, Dhrs2, Dhrs9, Dhtkd1, Dhx29, Dhx35, Dip2b, Dipk1b,
Dkk2, Dlgap2, Dnaaf9, Dnajc13, Dnm2, Dnmbp, Dock1, Dock4, Dock8, Dock9, Dph2, Dpp4, Dpp7, Dpysl3, Dtd1, Dtna, Dusp10, Dusp13a, Dusp3, Dusp7, Dvl2, Dync2h1, Dyrk1b, Dzip1, Dzip3,
Ebf4, Edc4, Eef1d, Eeig1, Efnb2, Egr1, Ehbp1, Eif3e, Eif3l, Eif4b, Eif4ebp2, Elovl6, Emc2, Enpp5, Hlf, Epb41, Epb41l2, Epha2, Epha4, Epha7, Ephb3, Ephx1, Eps8l2, Erbb2, Erg28,
Esr1, Esyt2, Evc2, Exoc8, F13a1, F8, Fads1, Fads2, Fah, Fam110b, Fam13a, Fam149a, Fam149b, Fam171a1, Fam171b, Fam185a, Fam193a, Farp2, Fas, Fasn, Fat1, Faxc, Faxdc2, Fbln7, Fbxo31, Fbxo45,
Fcgrt, Fdft1, Fdps, Fgd3, Fgfr2, Fggy, Fhl2, Filip1l, Fkbp9, Flna, Flnc, Flrt2, Fmn1, Fnbp1, Fnip2, Focad, Foxg1, Foxn3, Fpgs, Frmd4a, Frmd6, Fscn1, Fstl4, Fuca2, Fzd1,
Fzd2, Fzd4, Fzd5, G6pdx, Gaa, Gab1, Gabarapl1, Gadd45a, Galnt18, Gamt, Ganc, Garre1, Gas6, Gask1b, Gata2, Gata3, Gatb, Gcat, Gdf7, Gemin5, Gga2, Gga3, Ggt5, Ggt7, Ghrl,
Glipr1, Glrx, Glrx3, Glt8d2, Gmds, Gna14, Gnl3, Gns, Golgb1, Gpam, Gpd1l, Gpnmb, Gpr161, Gpsm1, Gpx1, Gria3, Grtp1, Gsn, Gspt1, Gss, Gstt1, Gtf2h1, Gtf3c1, Gulp1, Gusb,
Gxylt2, Gyg1, Hacd4, Hbegf, Hcfc1, Heatr1, Hebp1, Heph, Hexa, Hexim1, Hhip, Hip1, Hmga1, Hmga2, Hmgcr, Hmgn3, Hnrnpc, Hoxc12, Hs1bp3, Hs6st2, Hsp90ab1, Hspe1, Hspg2, Hvcn1, Idh2,
Idi1, Idua, Iffo2, Ifit2, Il11ra1, Il17rd, Ildr2, Ilf3, Ing5, Inmt, Insig1, Ipo4, Ipo9, Irag1, Irf4, Irs1, Iscu, Islr, Itga3, Itgal, Itgbl1, Itih2, Itih4, Itm2b, Itpr3,
Ivns1abp, Jade3, Jup, Kank1, Kank2, Kctd12, Kctd20, Kctd6, Kdm1a, Kdsr, KIAA0930, Kidins220, Kif1c, Mpp1, Kif7, Kifc3, Kitl, Klf3, Klf5, Klf6, Klhdc8a, Klhl22, Klhl23, Klhl24, Klhl30,
Kpna6, Kyat3, Lamc1, Lamp1, Lap3, Laptm4a, Laptm4b, Large1, Larp1, Lasp1, Lcor, Lctl, Ldaf1, Ldah, Ldlr, Lep, Lgals1, Lgr4, Lifr, Loxl1, Loxl4, Lpp, Lrfn4, Lrig1, Lrp8,
Lrpap1, Lrpprc, Lrrc17, Lrrc39, Lrrc41, Lrrc75a, Lrrk1, Lss, Ltap1, Luc7l, Lurap1l, Luzp1, Lyst, Lzts1, Lzts2, Maf, Magi2, Magi3, Maml2, Man1c1, Man2a2, Man2b2, Manba, Maoa, Map1a,
Map1b, Map2k3, Mapk8ip1, Marchf8, Marcks, Matn2, Mbnl3, Lpcat4, Mc5r, Mcc, Mccc1, Mcoln1, Mdn1, Mecom, Med22, Mertk, Mettl25, Mettl27, Mfap5, Mfhas1, Mfsd1, Mfsd11, Mfsd12, Mgmt, Mgrn1,
Mib1, Mical1, Micu1, Mkrn2, Mllt1, Mllt3, Mlxipl, Mmd2, Mmp14, MMP23B, Mn1, Mob3a, MORC2, Mpdz, Mprip, Mrpl20, Mrps6, Msmo1, Msrb3, Msto1, Mta1, Mtap, Mtcl2, Mthfd1, Mtmr10,
Mtmr3, Mtmr4, Mtss2, Mtus2, Mvd, Mvk, Mxd4, Mxra7, Myadm, Mybbp1a, Myh10, Myh9, Myl6, Myl9, Mylk, Myo10, Myo1e, Myo1c, N4bp2l1, Naa15, Nabp1, Nacc2, Nagk, Nagpa, Natd1, Nbdy,
Nceh1, Ncoa1, Ncs1, Ndnf, Ndst1, Nedd4l, Neo1, Nes, Neu2, Nfe2l1, Nfix, Ngf, Ngfr, Niban1, Nipal1, Nkain1, Nlrc3, Nmt2, Noc2l, Nol4, Nol6, Nol9, Nolc1, Nop2, Nop58,
Notch1, Nox4, Npm1, Npm3, Npr2, Npr3, Nprl3, Nr3c1, Nrep, Nrg1, Nrip1, Nrp1, Nsdhl, Nsmf, Nt5dc3, Nuak1, Nucleolin, Nup37, Oaz2, Obsl1, Ogn, Oit3, Omd, Ophn1, Osbpl1a,
Osbpl5, Osgin1, Osr2, Otud1, Otud4, Otud7a, Oxct1, Oxld1, Pacs2, Pafah2, Palld, Palm, Papln, Pappa2, Paqr4, Pard6b, Parp3, Pawr, Pcbp1, Pcbp4, Pcdh18, Pcdh19, Pcolce2, Pcyox1, Pdcd4,
Pdcd6ip, Pdgfrb, Pdlim1, Pdlim2, Pdlim5, Pdp1, Pdp2, Pdrg1, Pdss2, Pdzd7, Pelp1, Per3, Pfn1, Pgm5, Pgrmc1, Phc2, Phf19, Phgdh, Phka2, Phkg1, Phldb1, Phldb2, Phlpp1, Phlpp2, Pi4ka,
Pi4kb, Piezo1, Pik3cb, Pik3ip1, Pik3r1, Pip4k2b, Pitrm1, Pkia, Pkmyt1, Pknox2, Plaat3, Plagl1, Plce1, Plcg2, Plekhg4, Plekhh2, Plekho2, Plin3, Plxna1, Pnpla3, Poln, Polr1b, Polr2e, Polr3b, Pop1,
Postn, Ppara, Ppargc1a, Ppic, Ppm1l, Ppp1r12a, Ppp1r1a, Ppp2r5d, Ppt1, Prag1, Prdx5, Prkab2, Prkag2, Prkca, Prkci, Pkd1, Prkd2, Prmt1, Prmt7, Prnp, Prpf19, Prpf6, Prpf8, Prps2, Prrc2b,
Prrc2c, Prss23, Prtg, Prxl2a, Psrc1, Ptchd4, Ptk7, Ptpn14, Ptpn21, Ptprd, Ptprq, Pum3, Pusl1, Pwwp3b, Pxdn, Tns1, Pygb, Pyroxd2, Pyurf, Qtrt1, Rab22a, Rab3b, Rab3gap2, Rab3il1, Rabep1,
Rad9a, Ralb, Ralgapa2, Ralgapb, Ralgds, Rap1gap2, Rapgef1, Rapgef2, Rassf2, Rbm19, Rbm38, Rbpms2, Rcan2, Reps1, Reps2, Rere, Rerg, Retreg1, Rgmb, Rgs3, Rhbdf2, Rhobtb3, Rin1, Rin2, Ripor1,
Rnase12, Rnd3, Rnf185, Rnf208, Rnf220, Rnf24, Rnpep, Ropn1l, Rpl14, Rpl35, Rps27a, Rragc, Rras, Rras2, Rrp12, Rrp8, Rspo2, Rsrp1, Runx1t1, Rxfp1, Rxra, Rxrg, Rxylt1, Rybp, S100b,
S1pr2, S1pr3, Sacs, Sardh, Sbf2, Sc5d, Scrn1, Selenoo, Selenop, Sema3b, Sema3d, Sema3f, Sema5a, Septin11, Serf2, Serpinh1, Sertad2, Sertad4, Sesn1, Setbp1, Setd7, Sfrp2, Sgpl1, Sgta, Sh2b1,
Sh2b3, Sh3bp1, Shmt1, Sidt2, Sik2, Sik3, Simc1, Slc12a7, Slc16a10, Slc17a2, Slc18a1, Slc19a1, Slc1a5, Slc24a3, Slc25a4, Slc25a44, Slc26a1, Slc26a6, Slc38a7, Slc40a1, Slc46a3, Slc5a3, Slc5a6, Slc6a6, Slc6a8,
Slc7a5, Slco2b1, Slf2, Slmap, Sltm, Smad9, Smarca2, Smcr8, Smo, Smpd2, Smpd3, Smurf1, Smyd1, Snai2, Snn, Snrnp200, Snx30, Snx5, Snx8, Snx9, Socs5, Sord, Sort1, Sowahd, Sparc,
Sparcl1, Spart, Spata6l, Specc1, Spire2, Spry1, Spta1, Sptan1, Sptbn1, Sqle, Src, Srebf2, Srf, Srfbp1, Srgap1, Srgap3, Srm, Sspn, St3gal2, St3gal4, Stard13, Stard9, Steap3, Stmp1, Strbp,
Strip2, Stx3, Stxbp5, Sult1a1, Suox, Surf2, Svep1, Syde1, Syde2, Synpo2, Synrg, Syt1, Tada2a, Tagln, Tax1bp3, Tbc1d2b, Tbc1d4, Tbxa2r, Tcn2, Tcof1, Tdrp, Tef, Tesk2, Tex10, Tex15,
Tfpi, Tfrc, Tgfb1i1, Tgfb2, Tgfb3, Thbs1, Thra, Thrsp, Thumpd1, Timm9, Timp2, Timp3, Tinag, Tln1, Tmeff1, Tmem119, Tmem134, Tmem150a, Tmem171, Tmem179, Tmem184b, Tmem242, Tmem252, Tmem276, Tmem278,
Tmem43, Tnfaip1, Tnfrsf12a, Tnrc18, Tnrc6c, Tom1l2, Top2b, Tpm1, Trabd2b, Traf4, Trim16, Trim3, Trim35, Trio, Trp53bp1, Tsc1, Tsc2, Tsc22d2, Tspan5, Tspan9, Ttc3, Ttl, Twist2, Uap1l1, Uba1,
Ube2h, Ube2r2, Ube3b, Ugcg, Ulbp1, Unc13c, Uroc1, Usp24, Usp53, Utp20, Utrn, Uvrag, Vac14, Vasp, Vcam1, Vcl, Vgll3, Vgll4, Vim, Vit, Vps11, Vps13a, Vps26a, Vps26c, Vps33a,
Washc1, WASHC2C, Washc5, Wdfy1, Wdr12, Wdr18, Wdr35, Wdr43, Wdr6, Wdr77, Wdr81, Wrn, Wsb2, Wwc1, Wwc2, Xkr8, Ybx3, Ypel2, Zbtb16, Zbtb2, Zbtb20, Zbtb47, Zc2hc1a, Zc2hc1c, Zcchc14,
Zcchc2, Zfhx3, Zfhx4, Zfp142, Zfp263, Zfp512b, Zfp521, Zfp57, Zfp622, Zfp704, Zfp90, Zfpm2, Zfyve9, Zhx3, ZNF184, Znhit6, Zswim8, Zxdc

Study: GSE214596, GSE214598
